Organism: Homo sapiens
Source: Enrichr library L1000 Kinase and GPCR Perturbations
Set type: genes differentially expressed after knockdown, knockout, mutation or overexpression of the named gene
Resource: https://clue.io/

Up-regulated or higher (300):
ABHD6, ABO, ACSM5, ACVR1B, ADAM8, ADAMTS20, ADAMTS7, ADARB1, ADGB, ADGRF1, ADRA1A, ADRA1D, ADRB1, ADRB2, AGFG2, AKAP5, AKAP6, ALDOAP2, ALK, ALPI, ALX3, ANKMY1, ANKRD53, APOE, ARHGAP28,
ARHGEF11, ARHGEF17, ARSD, ASIP, BCL2L10, BRCA2, BTBD7, BTF3P11, C13ORF41, C3orf18, C3orf36, CA5B, CABP5, CAPN11, CASS4, CCDC134, CCDC85B, CCL27, CCR3, CD101, CD28, CDC40, CDK5R2, CDKL1, CDKL5,
CDKN2A-AS1, CDX4, CEMP1, CENPO, CES1, CFAP410, CFAP43, CFAP44, CFAP46, CHRNA10, CHRNB4, CHTOP, CLIP4, CLXN, COQ3, COQ8A, CPN2, CPVL, CRISP2, CRYGC, CYP27A1, CYP2A7P1, DAB1, DCLRE1B, DCTN1,
DEPDC5, DESI2, DIRAS2, DLX6, DNAAF1, DNAH9, DNAI2, DNAI4, DNAI7, DNAJC8, DRICH1, DUSP6, DUX4L8, ECD, ELAC1, ELOA2, ENG, ERC2-IT1, F11, FBXW10B, FCAR, FCGR1A, FETUB, FGF21, FLJ11292,
FMO6P, FOXL1, FOXP3, FSCN2, GART, GCK, GNAT3, GNAZ, GNGT1, GPR32, GPR68, GPR75, GPX5, GRAP2, GRIK2, GRIN2C, GTF2A1, H1-1, H6PD, HAAO, HAUS6, HCRTR1, HEMK1, HES2, HFE,
HIF1AN, HNF1A, HOMER2, HOXA6, HOXD12, HOXD9, HTN1, HTN3, IFT38, IFT54, IL23A, IMPG2, INTS1, ITSN1, KCNC2, KCNC4, KCNIP2, KCNJ13, KCNK13, KDM4D, KIF25-AS1, KIR2DS1, KLF17P1, KPLCE, KPNB1,
KRT33A, KRTAP1-3, KSR1, LBX1, LCN1, LCOR, LGALS4, LILRA6, LINC01558, LIPA, LMTK2, LOC100287590, LOC100294145, LOC100507164, LOC57399, LOC729164, LPAL2, LPO, LRP10, LRRC3, MASP1, MBL1P, MCM3AP, MCPH1, MMP17,
MOK, MOS, MRE11, MSH3, MSH4, MTAP, MTHFR, MUC7, MYBBP1A, MYLK, MYO7A, NAGLU, NAT8B, NCOR2, NECTIN1, NEUROD4, NF2, NFATC3, NOP14-AS1, NOS3, NPHP4, NPHS1, NUDC, OR10H1, PAX3,
PBOV1, PBRM1, PCDHA10, PCYT1B, PDCD1, PDIA2, PDX1, PHKA2, PHOX2A, PIK3CG, PIK3R5, PILRA, PKD2L2, PLAAT2, PLOD3, POU3F1, POU3F4, PPIAL4A, PPP1R2C, PRAF2, PRKACG, PRODH2, PRX, PTAFR, PTPRU,
PZP, RAC1, RARB, RBM17, RBPJ, RGS14, ROS1, RPL23A, RPL37, RPLP2, RPS2P45, S100A6, SARDH, SCARB1, SCN2B, SDC1, SEC14L4, SEMA3D, SERGEF, SHC3, SKIC2, SLC11A1, SLC12A4, SLC16A3, SLC16A8,
SLC26A10P, SLC66A3, SLC68A1, SMAD6, SMARCA4, SMR3A, SMR3B, SOCS1, SPACA1, SPAG8, SPATA6L, SPEF1, ST6GALNAC2, ST8SIA2, SYCP1, TAAR5, TAS2R7, TAS2R9, TBC1D8, TBX1, TBX2, TCOF1, TEDAR, TGS1, THAP3,
THRA, TLR4, TLR8, TLX2, TNP2, TRBV10-2, TRMT9B, TRPV4, TSGA10, TSR3, TTC21B, TTLL5, TUBA8, TUBB7P, TUT1, UPB1, UTF1, VHL, VSX1, VWA7, XRCC6, XYLB, ZCWPW1, ZNF205, ZNF221

Down-regulated or lower (300):
NSDHL, DELE1, CDC42EP2, PHLPP1, RPL13, DDAH1, KCNC3, ZNF343, GABRQ, COG2, RPL18, MORC1, RPS15, GJA9, GNAS, COPE, KIAA1654, ANKS1B, TBC1D12, LINC01565, AP4S1, F2RL3, CYLD, MGAT4C, TADA2A,
RPS23, PRRG2, C14ORF56, POP4, ASIC3, RNF32, GSTT4, TMEM143, FAM3A, KLHL23, RBMXL2, KLHL22, GPATCH2L, RPL28, ETV3, ZBTB7A, DISC1, USP19, TACR3, RPS4X, CLDN14, BFSP2, GRK4, QPCTL, RPL12,
TIMM44, PHF2, IFNA10, PLSCR2, MMUT, MTNR1A, ART3, FAM20B, FGD1, SSX3, ZNF235, CADM4, MS4A5, CNDP2, IFNA2, C2orf72, OIP5, HTR1D, ATP5F1C, RPS7, POU6F1, CPT2, SLC25A21, PRDM5, HCRT,
LMO1, ERBB2, MED14, TAS2R14, CRHR2, ABCG4, PLK1, CHRM2, IFNA14, EMC8, P2RX2, KCNV1, LINC00837, PTK2, LINC03124, LOC81691, RPS10, CDCA8, EMC1, KRT33B, PFKFB2, SPAM1, CFL1, OR7C1, NPY6RP,
ZNF324B, CYLC1, RPL9, BTRC, ZBTB7C, LOC100131825, DUSP21, SUZ12, STAG3L4, UQCRFS1, GAN, RPS24, RPL41, SLC30A4, ING2, HEXA-AS1, TMC7, DLGAP1, RPL34, NKX2-5, OR2J3, MED27, MEAK7, RPLP0, LOC284244,
SOS2, RARS2, NTAQ1, ELL, GNAT2, CRKL, ZZEF1, EGF, THAP9, CCNB2, GRIP1, ABCF2, IL17A, ZER1, BUB1, TMLHE, RPS3A, IL22, KRT84, ADAM5, AFAP1, IFNA4, CLDN11, STARD3, PRPS1L1,
ADAM30, KIR2DL4, GRM6, RPL7A, C1orf35, LOC80054, CDC14A, HOXA2, CDC25C, ZNF771, COX10, HRH4, EPS15L1, PCDHA5, LOC145678, SOX30, KCNA2, RPS6KA6, HS3ST3B1, BAZ2A, RPS27, MLNR, CAT, SPINT3, BRD7P3,
NTN1, CACFD1, LRRC1, TULP2, MAGEB4, MLLT10, RECK, FAM224A, WDR55, TRIM10, TP53AIP1, MED16, BICRA, IL5RA, CUL3, RPS19, MPL, IFNA5, GUCY2D, KDM4B, RFPL2, JMJD6, LOC100130741, BTNL2, ATG10,
RPL27, CCDC28B, XIAP, CIAPIN1, SMG6, KPNA5, TAS2R13, TBL2, ACTG1, UBE3B, PPP1R3A, ZCCHC4, ZPBP, GIT2, RHO, CST8, PCDHB11, ACRV1, SYNGR4, RRH, OR1E1, OR7E24, TFDP1, CACNA1B, GLI2,
GOLGA6A, IL9, GP6, CTAGE1, PHLDB1, TRIM48, CDH20, ASMTL-AS1, ZNF41, RGS7, RPS28, EFCAB11, RPL10A, HCN4, AAGAB, PMS2P2, EIF3F, LENEP, MAST2, AKIRIN2-AS1, PRO2964, OR7E87P, HJURP, KIAA0087, POM121L9P,
IFNW1, TSPAN2, PAPPA2, ZNF154, PRMT7, ZNF211, TNNI3K, DCUN1D4, BNIP1, GRM8, HNF4G, RPL3, MBOAT7, BPESC1, OR7A10, CCT8L2, ASIC4, TPT1, PRDM13, PCDH11Y, ZFR2, NPHP1, NOX3, KLHL18, CHRM5,
TLX1, TDRD1, LYZL6, TSBP1, ENOPH1, CAMSAP1, PKDREJ, EPHA5, DCAF15, FABP2, GML, MPP2, BMP4, SLC35D1, KLHL25, JAK3, LGI2, OXCT2, NEK2, IRGC, PGAP3, CTAGE11P, OCLM, ANKRD26, HR44

Set: MARK4 knockdown 96h HT29
